# Increased proliferation in a 3D growth conditions in hTERT-RPE1, 3D spheroid growth

Organism: Homo sapiens
Source: BioGRID ORCS
Library: GECKO v2 (CRISPRn, knockout, Cas9)
Format: Pool, positive selection
Genes scored: 20896
Analysis: MEMcrispR
Hit criterion: Score.1 (mean fold change) > 2.0 AND Score.2 (p-Value) <= 0.2
Study: Drainas AP (2020), PMID 32268084

KO of hit genes results in increased proliferation in 3D growth conditions

Hits (96):
- NF2 (NF2, moesin-ezrin-radixin like (MERLIN) tumor suppressor): mean fold change 69.1
- PTPN14 (protein tyrosine phosphatase non-receptor type 14): mean fold change 8.81
- PDCD10 (programmed cell death 10): mean fold change 3.55
- TGS1 (trimethylguanosine synthase 1): mean fold change 3.08
- AHR (aryl hydrocarbon receptor): mean fold change 2.91
- EP300 (EP300 lysine acetyltransferase): mean fold change 2.9
- RELT (RELT TNF receptor): mean fold change 2.68
- GUCY2D (guanylate cyclase 2D, retinal): mean fold change 2.67
- OR2L5 (olfactory receptor family 2 subfamily L member 5): mean fold change 2.64
- TNFSF4 (TNF superfamily member 4): mean fold change 2.57
- MIR4311 (microRNA 4311): mean fold change 2.48
- SPATA19 (spermatogenesis associated 19): mean fold change 2.48
- MIR4436A (microRNA 4436a): mean fold change 2.43
- PRDM14 (PR/SET domain 14): mean fold change 2.39
- MIR548F1 (microRNA 548f-1): mean fold change 2.39
- EXT2 (exostosin glycosyltransferase 2): mean fold change 2.39
- MIR5701-2 (microRNA 5701-2): mean fold change 2.39
- ALPK3 (alpha kinase 3): mean fold change 2.36
- MIR5701-1 (microRNA 5701-1): mean fold change 2.36
- SHISA3 (shisa family member 3): mean fold change 2.36
- MIR548AL (microRNA 548al): mean fold change 2.35
- RAD51AP1 (RAD51 associated protein 1): mean fold change 2.34
- MIR3195 (microRNA 3195): mean fold change 2.34
- GPR143 (G protein-coupled receptor 143): mean fold change 2.29
- MIR3161 (microRNA 3161): mean fold change 2.29
- ZMAT1 (zinc finger matrin-type 1): mean fold change 2.28
- MIR6742 (microRNA 6742): mean fold change 2.27
- RAX (retina and anterior neural fold homeobox): mean fold change 2.27
- RABIF (RAB interacting factor): mean fold change 2.27
- MRM3 (mitochondrial rRNA methyltransferase 3): mean fold change 2.26
- NDUFA12 (NADH:ubiquinone oxidoreductase subunit A12): mean fold change 2.25
- PNPT1 (polyribonucleotide nucleotidyltransferase 1): mean fold change 2.25
- DUSP22 (dual specificity phosphatase 22): mean fold change 2.24
- MIR208A (microRNA 208a): mean fold change 2.23
- VPS37D (VPS37D subunit of ESCRT-I): mean fold change 2.23
- SEMA3A (semaphorin 3A): mean fold change 2.23
- RNASE11 (ribonuclease A family member 11 (inactive)): mean fold change 2.23
- SMCR8 (SMCR8-C9orf72 complex subunit): mean fold change 2.23
- MNT (MAX network transcriptional repressor): mean fold change 2.2
- SEPTIN11 (septin 11): mean fold change 2.2
- EDC4 (enhancer of mRNA decapping 4): mean fold change 2.19
- LRRC3 (leucine rich repeat containing 3): mean fold change 2.18
- MIR5590 (microRNA 5590): mean fold change 2.18
- PRSS33 (serine protease 33): mean fold change 2.18
- PRB1 (proline rich protein BstNI subfamily 1): mean fold change 2.17
- ASGR2 (asialoglycoprotein receptor 2): mean fold change 2.17
- FMNL1 (formin like 1): mean fold change 2.17
- SEC14L3 (SEC14 like lipid binding 3): mean fold change 2.17
- TBC1D19 (TBC1 domain family member 19): mean fold change 2.17
- TBX3 (T-box transcription factor 3): mean fold change 2.16
- TREML1 (triggering receptor expressed on myeloid cells like 1): mean fold change 2.15
- XRN1 (5'-3' exoribonuclease 1): mean fold change 2.14
- OR11H1 (olfactory receptor family 11 subfamily H member 1): mean fold change 2.14
- OR10A4 (olfactory receptor family 10 subfamily A member 4): mean fold change 2.12
- RPRM (reprimo, TP53 dependent G2 arrest mediator homolog): mean fold change 2.12
- FRYL (FRY like transcription coactivator): mean fold change 2.11
- CT55 (cancer/testis antigen 55): mean fold change 2.11
- SLC66A2 (solute carrier family 66 member 2): mean fold change 2.11
- RBMY1E (RNA binding motif protein Y-linked family 1 member E): mean fold change 2.1
- MIR2392 (microRNA 2392): mean fold change 2.1
- LANCL2 (LanC like glutathione S-transferase 2): mean fold change 2.1
- CRABP1 (cellular retinoic acid binding protein 1): mean fold change 2.09
- MIR8065 (microRNA 8065): mean fold change 2.08
- CD3G (CD3 gamma subunit of T-cell receptor complex): mean fold change 2.08
- GABRP (gamma-aminobutyric acid type A receptor subunit pi): mean fold change 2.08
- ZNF365 (zinc finger protein 365): mean fold change 2.08
- PCMTD2 (protein-L-isoaspartate (D-aspartate) O-methyltransferase domain containing 2): mean fold change 2.08
- MAP3K10 (mitogen-activated protein kinase kinase kinase 10): mean fold change 2.08
- PAFAH1B2 (platelet activating factor acetylhydrolase 1b catalytic subunit 2): mean fold change 2.07
- TTLL12 (tubulin tyrosine ligase like 12): mean fold change 2.07
- NECTIN3 (nectin cell adhesion molecule 3): mean fold change 2.07
- HAPLN3 (hyaluronan and proteoglycan link protein 3): mean fold change 2.06
- PTPRK (protein tyrosine phosphatase receptor type K): mean fold change 2.06
- VAV2 (vav guanine nucleotide exchange factor 2): mean fold change 2.06
- PSKH1 (protein serine kinase H1): mean fold change 2.06
- SERTAD4 (SERTA domain containing 4): mean fold change 2.06
- BRINP2 (BMP/retinoic acid inducible neural specific 2): mean fold change 2.05
- RDH16 (retinol dehydrogenase 16): mean fold change 2.04
- CST3 (cystatin C): mean fold change 2.04
- NHLRC1 (NHL repeat containing E3 ubiquitin protein ligase 1): mean fold change 2.04
- WWOX (WW domain containing oxidoreductase): mean fold change 2.04
- GLP1R (glucagon like peptide 1 receptor): mean fold change 2.03
- AGPAT4 (1-acylglycerol-3-phosphate O-acyltransferase 4): mean fold change 2.03
- TAB2 (TGF-beta activated kinase 1 (MAP3K7) binding protein 2): mean fold change 2.03
- CDY1 (chromodomain Y-linked 1): mean fold change 2.03
- B3GNT3 (UDP-GlcNAc:betaGal beta-1,3-N-acetylglucosaminyltransferase 3): mean fold change 2.03
- KCNT1 (potassium sodium-activated channel subfamily T member 1): mean fold change 2.02
- MIR1251 (microRNA 1251): mean fold change 2.02
- OR2T3 (olfactory receptor family 2 subfamily T member 3): mean fold change 2.01
- SLC35G1 (solute carrier family 35 member G1): mean fold change 2.01
- MIR6089 (microRNA 6089): mean fold change 2.01
- GPR52 (G protein-coupled receptor 52): mean fold change 2
- CBFB (core-binding factor subunit beta): mean fold change 2
- MIR4755 (microRNA 4755): mean fold change 2
- UGT1A5 (UDP glucuronosyltransferase family 1 member A5): mean fold change 2
- CPLX2 (complexin 2): mean fold change 2

Cells: hTERT-RPE1 (Retinal Pigment Epithelium Cell Line)
Setup: Timecourse, 7 Days, 3D spheroid growth
Phenotype: cell proliferation
